# GSE154464_0_v_3_cdk6_mouse

Organism: Mus musculus (genes given as human orthologs)
Source: Harmonizome dataset RummaGEO Gene Perturbation Signatures
Set type: gene perturbation
Association: gene-gene perturbation associations by differential expression of genes across RNA-seq samples from NCBI GEO
Measurement: gene expression by RNA-seq

rna seq hpclsk bcrablp210 cdk6 wt replicate strain background c57bl/6n haematopoetic stem/progenitor cells /variation transformed vs rna seq hpclsk bcrablp210 cdk6 ko replicate strain background c57bl/6n haematopoetic stem/progenitor cells /variation transformed (RummaGEO, )

Increased expression (13):
- CD52 (CD52 molecule)
- UCP2 (uncoupling protein 2)
- PTAFR (platelet activating factor receptor)
- SELPLG (selectin P ligand)
- SLC44A2 (solute carrier family 44 member 2 (CTL2 blood group))
- GRAMD2B (GRAM domain containing 2B)
- IKBKE (inhibitor of nuclear factor kappa B kinase subunit epsilon)
- LRMDA (leucine rich melanocyte differentiation associated)
- SH2B2 (SH2B adaptor protein 2)
- IL12B (interleukin 12B)
- PTGIR (prostaglandin I2 receptor)
- RND1 (Rho family GTPase 1)
- ABHD5 (abhydrolase domain containing 5, lysophosphatidic acid acyltransferase)

Decreased expression (95):
- LRRC42 (leucine rich repeat containing 42)
- NGLY1 (N-glycanase 1)
- SLC14A2 (solute carrier family 14 member 2)
- POLA1 (DNA polymerase alpha 1, catalytic subunit)
- COL16A1 (collagen type XVI alpha 1 chain)
- PRKCH (protein kinase C eta)
- MATCAP2 (microtubule associated tyrosine carboxypeptidase 2)
- CFAP300 (cilia and flagella associated protein 300)
- PARM1 (prostate androgen-regulated mucin-like protein 1)
- GRAP2 (GRB2 related adaptor protein 2)
- ELAPOR2 (endosome-lysosome associated apoptosis and autophagy regulator family member 2)
- YPEL4 (yippee like 4)
- DOK6 (docking protein 6)
- DMD (dystrophin)
- ITM2A (integral membrane protein 2A)
- ULBP1 (UL16 binding protein 1)
- SLC7A4 (solute carrier family 7 member 4)
- HMCES (5-hydroxymethylcytosine binding, ES cell specific)
- PRDX4 (peroxiredoxin 4)
- SLC43A1 (solute carrier family 43 member 1)
- NPL (N-acetylneuraminate pyruvate lyase)
- DNM3 (dynamin 3)
- PEG10 (paternally expressed 10)
- VSIG10 (V-set and immunoglobulin domain containing 10)
- TCAF1 (TRPM8 channel associated factor 1)
- ANKRD35 (ankyrin repeat domain 35)
- GJA1 (gap junction protein alpha 1)
- PATJ (PATJ crumbs cell polarity complex component)
- SORBS1 (sorbin and SH3 domain containing 1)
- LRRC66 (leucine rich repeat containing 66)
- SDSL (serine dehydratase like)
- LDHB (lactate dehydrogenase B)
- SLAMF1 (signaling lymphocytic activation molecule family member 1)
- H1-10 (H1.10 linker histone)
- PBX1 (PBX homeobox 1)
- LPAR4 (lysophosphatidic acid receptor 4)
- CERS4 (ceramide synthase 4)
- PCOLCE2 (procollagen C-endopeptidase enhancer 2)
- RASL11A (RAS like family 11 member A)
- USP6NL (USP6 N-terminal like)
- DLG3 (discs large MAGUK scaffold protein 3)
- RBM43 (RNA binding motif protein 43)
- USP18 (ubiquitin specific peptidase 18)
- TGFB3 (transforming growth factor beta 3)
- FOXO6 (forkhead box O6)
- ADGRG6 (adhesion G protein-coupled receptor G6)
- TCEAL8 (transcription elongation factor A like 8)
- NAP1L3 (nucleosome assembly protein 1 like 3)
- ARHGEF5 (Rho guanine nucleotide exchange factor 5)
- MKRN3 (makorin ring finger protein 3)
- TFR2 (transferrin receptor 2)
- ABCG2 (ATP binding cassette subfamily G member 2 (JR blood group))
- UPK1B (uroplakin 1B)
- PKP2 (plakophilin 2)
- SGCB (sarcoglycan beta)
- BSPRY (B-box and SPRY domain containing)
- CDKL5 (cyclin dependent kinase like 5)
- FAM174B (family with sequence similarity 174 member B)
- KRT10 (keratin 10)
- NFIA (nuclear factor I A)
- F11R (F11 receptor)
- GOLM2 (golgi membrane protein 2)
- ADORA2A (adenosine A2a receptor)
- KCNA4 (potassium voltage-gated channel subfamily A member 4)
- SOX5 (SRY-box transcription factor 5)
- ZNF185 (zinc finger protein 185 with LIM domain)
- PRODH (proline dehydrogenase 1)
- AIG1 (androgen induced 1)
- C11orf87 (chromosome 11 open reading frame 87)
- C1QTNF6 (C1q and TNF related 6)
- GRB10 (growth factor receptor bound protein 10)
- COL4A1 (collagen type IV alpha 1 chain)
- LRRC8B (leucine rich repeat containing 8 VRAC subunit B)
- ANK3 (ankyrin 3)
- NEURL1B (neuralized E3 ubiquitin protein ligase 1B)
- NLRC3 (NLR family CARD domain containing 3)
- GIMAP8 (GTPase, IMAP family member 8)
- MAST4 (microtubule associated serine/threonine kinase family member 4)
- PDZK1IP1 (PDZK1 interacting protein 1)
- DPYSL5 (dihydropyrimidinase like 5)
- FGD1 (FYVE, RhoGEF and PH domain containing 1)
- MYLK3 (myosin light chain kinase 3)
- MFGE8 (milk fat globule EGF and factor V/VIII domain containing)
- LRRN3 (leucine rich repeat neuronal 3)
- LIG1 (DNA ligase 1)
- SLC4A8 (solute carrier family 4 member 8)
- PODXL (podocalyxin like)
- CDKN2C (cyclin dependent kinase inhibitor 2C)
- PLAAT3 (phospholipase A and acyltransferase 3)
- SELENOM (selenoprotein M)
- GUCY1A1 (guanylate cyclase 1 soluble subunit alpha 1)
- HS6ST2 (heparan sulfate 6-O-sulfotransferase 2)
- WNT11 (Wnt family member 11)
- POFUT3 (protein O-fucosyltransferase 3)
- GUCY1B1 (guanylate cyclase 1 soluble subunit beta 1)

Study: GSE154464
Link: https://rummageo.com/term-search?q=GSE154464
